Organism: Homo sapiens
Source: Harmonizome dataset CM4AI KOLF21J CRISPRi Gene Perturbation Atlas
Set type: gene perturbation
Association: gene-gene perturbation associations by differential expression of gene A following perturbation of gene B
Measurement: gene expression by RNA-seq

Increased expression (220):
MUC1, POC5, ALPK2, CEPT1, SP7, TCAF2, UNC45B, BIRC3, CA9, ADAMTSL5, MFAP4, DMRTC1B, SLC16A6, CD160, RAX, PCDHB6, HES3, SERPINE3, HORMAD2, IL5RA, GJB5, GJB3, GNAT3, TDRD6, NR4A3,
DDX53, NPR3, RHOJ, WFDC13, SPINT4, CACNG3, ASCL1, NLRP5, ATG4A, CPLX1, RASSF6, OR1L8, SHISA7, UBA7, KCNE4, RLN1, PNOC, CRYGB, OXT, ACOT12, ZNF648, TXNDC8, OR1R1, OR52E5, HTR3C,
MROH5, DLK2, FOXD4L5, ABCB11, GPR132, COXFA4L2, GTSF1, PNLIPRP2, GIPC3, SELP, DRC5, MAP3K4-AS1, DEFB109B, H3C4, MAJIN, ELOA2, CFAP141, TAFA3, VEGFD, GZMM, TLR7, SLC6A19, CD274, CD2, GOT1L1,
LAX1, USP28, SCG2, ADGRE3, NPPC, TMPRSS11A, SIX6, GJA3, FCGR2A, TEX101, OAS2, PCDHA3, IL12RB1, ISM2, FAM153A, USH1G, FOXL1, CX3CL1, COL9A2, LRRC25, GRIN1, DYDC1, GP2, POF1B, CSF1R,
MAMDC4, PABPC4L, NXF2B, SOWAHA, PCDHGB1, PCDHGB2, NPPA, LRRC43, GNA15, AKR1B10, SERPINB5, DNAJB13, KLF1, FAM177B, DAW1, RAB40AL, NT5C1B, CATIP, EGR2, CHRNA6, SMIM17, VSTM1, PPP1R14D, PPP1R14C, NIPAL4,
SLC11A1, HUS1B, PCDHGA2, VWA3B, LHX2, IL1A, PCDH12, FOXP2, ECE2, LRRC32, NUTM2F, EPX, AMER2, XCR1, TGM6, CACNA2D4, RERGL, INCA1, GOLGA8N, TMEM86B, ROM1, FUT3, GOLGA8R, DQX1, GSDMA,
TEX35, CCDC166, CPO, KCNC2, NKPD1, GNG8, DEFB118, PMEPA1, ACSM1, SLC17A3, ANKRD33, LY6G5C, CARD9, PGM5, WFDC10A, TEC, GAMT, SCN7A, HSPA4L, PIGL, RAMACL, SPIN2B, CCNJL, DENND4A, LTBP2,
LAMP5, TASOR2, TOR2A, KLHL29, TANK, DUS4L, PIWIL1, RSPH14, C1orf87, RTCA, WDSUB1, PIK3R5, TMCC1, RAB3GAP2, CTDP1, POLR2H, LYRM7, AP3M1, ARHGEF28, ZXDC, MVK, PIF1, CD320, SYCE1L, STRN4,
GHDC, MND1, MIGA2, NPTX1, FAM229B, MTMR10, PDAP1, UQCC3, ASAP1, RFX4, MEF2C, LMTK1, PARS2, UBAP2L, TRIAP1, NISCH, PICK1, NDUFS8, ZC3H12C, TBL1X

Decreased expression (95):
ZNF610, TRMT10A, IL32, ASB18, COX7A1, TESK1, PPP1R1B, PSORS1C1, FCN3, LOC390937, SIX1, LPA, ADGRB1, PAX5, DPPA3, TIMM8A, RPL3L, PDE3B, CYP26A1, FAM221B, NPIPB9, HCRTR2, PCDHGA12, CCDC110, NPIPB15,
NCAPG2, NPHS1, SMIM38, LRRC8E, TEX19, LRRC19, MESP1, GALNT17, ADAM18, WNT4, KLK14, CTRL, KLF4, BNC1, ZNF703, VN1R1, ANKRD61, FAM24B, B3GAT3, FRMPD3, DST, ABCD1, ENKUR, SLC67A1, RIBC2,
IBTK, RABGGTA, PIP4K2A, KIT, ECT2, PRXL2A, MFN2, RPA3, CHRM5, STAP2, SESTD1, TTK, ZNF561, RHOBTB3, WWTR1, AMOT, NIPAL3, CHN1, REDIC1, CST3, TSPAN9, KIAA0040, PRRG2, PRSS27, RRP15,
ZDHHC9, ALDH9A1, SPA17, ICMT, DUSP28, DLEC1, WDR5B, FTO, GTSE1, ENTPD5, ATP2B4, SLC25A5, GEMIN4, CCAR2, CYP3A5, PKP2, RORB, VEGFA, SLC6A8, ATP6V1E2

Gene set: NUP155
nucleoporin 155kDa. Nucleoporins are proteins that play an important role in the assembly and functioning of the nuclear pore complex (NPC) which regulates the movement of macromolecules across the nuclear envelope (NE). The protein encoded by this gene plays a role in the fusion of NE vesicles and formation of the double membrane NE. The protein may also be involved in cardiac physiology and may be associated with the pathogenesis of atrial fibrillation. Alternative splicing results in multiple transcript variants of this gene. A pseudogene associated with this gene is located on chromosome 6. [provided by RefSeq, May 2013] (NCBI Entrez Gene Database, 9631)
